Organism: Homo sapiens
Source: Harmonizome dataset LINCS L1000 CMAP Signatures of Differentially Expressed Genes for Small Molecules
Set type: small molecule perturbation
Association: gene-small molecule associations by differential expression of gene following small molecule perturbation
Measurement: gene expression by L1000 assay

Increased expression (46):
1060P11.3, ADGRF5, ADIRF, BEX1, BST2, C6orf62, CCL2, CD24, CHGB, CHI3L1, CLU, CXCL14, CYP4B1, DEPP1, DNAJA3, EIF5A, EZR, FZD7, GNAS, H2AC6, HOPX, HSPA1A, IGFBP5, KLK10, LMO2,
MT1M, MUC1, NEFL, PAPSS2, PDGFD, PLIN2, PPL, RAB31, RALGDS, RAP1GAP, SCNN1A, SH3YL1, SLC38A1, TCTA, TIPARP, TPD52L1, TRIM22, TRIM29, UCHL1, UGDH, XIST

Decreased expression (34):
EFNB2, COL6A2, COL6A1, SEMA3C, KYNU, TYMS, FKBP11, IGFBP3, GZMB, IFITM3, COL1A1, RGS2, STK10, CXCL1, STEAP1, P4HA1, IL13RA2, NEB, UGT2B28, RBP4, ITGA4, EDNRA, APOBEC3B, TMEM45A, EREG,
ABHD6, PPP3CA, MAN1A1, DDX3Y, FLRT2, SRSF6, HLTF, SIK1, ID1

Set: BRD-K07667918_linsitinib_HCC515_24_h_1.11_um
